# CPC006 HA1E 6H-forskolin-10.0

Organism: Homo sapiens
Source: Enrichr library LINCS L1000 Chem Pert
Set type: genes differentially expressed after treatment with a drug or compound
Resource: https://clue.io/

Up-regulated or higher (51):
ADH5, ALDH9A1, ALDOA, ALMS1, ANKRD2, ANXA2P2, APRT, ARID1A, ARID3B, ARSD, ATP2A3, ATP2C1, AURKA, BLNK, CCDC91, CDK13, CLEC1B, CLEC2B, CNOT8, CYTH1, DHRS12, E2F3, ERG, FBXO11, GAR1,
HESX1, INTS9, IPO9, ITGA8, KANSL2, KRIT1, LRTM1, MAP4K5, NCR1, NPEPL1, NRXN3, NTRK2, NUP62, OGFRL1, PCM1, PNOC, POLR2I, PPFIBP2, PPIA, RAB11B, REEP4, TAPBPL, TBC1D13, TCP10L3, TERT,
TP53BP1

Down-regulated or lower (34):
- CAPG (capping actin protein, gelsolin like)
- XBP1 (X-box binding protein 1)
- QTGAL (queuosine-tRNA galactosyltransferase)
- ARRB2 (arrestin beta 2)
- ALDH7A1 (aldehyde dehydrogenase 7 family member A1)
- CD28 (CD28 molecule)
- DDX4 (DEAD-box helicase 4)
- GET3 (guided entry of tail-anchored proteins factor 3, ATPase)
- HCN2 (hyperpolarization activated cyclic nucleotide gated potassium and sodium channel 2)
- LAMP5 (lysosome associated membrane protein 5)
- CHRNA5 (cholinergic receptor nicotinic alpha 5 subunit)
- HLA-DMA (major histocompatibility complex, class II, DM alpha)
- ASMTL (acetylserotonin O-methyltransferase like)
- SH3BP5 (SH3 domain binding protein 5)
- LAMA2 (laminin subunit alpha 2)
- GGA1 (golgi associated, gamma adaptin ear containing, ARF binding protein 1)
- B3GALT2 (beta-1,3-galactosyltransferase 2)
- CARMIL1 (capping protein regulator and myosin 1 linker 1)
- AP1M2 (adaptor related protein complex 1 subunit mu 2)
- GAA (alpha glucosidase)
- LINC01565 (long independently transcribed non-coding RNA 1565)
- MBD2 (methyl-CpG binding domain protein 2)
- F7 (coagulation factor VII)
- CHRNG (cholinergic receptor nicotinic gamma subunit)
- C2 (complement C2)
- ENDOU (endonuclease, poly(U) specific)
- CITED2 (Cbp/p300 interacting transactivator with ED-rich tail 2)
- PNLIPRP2 (pancreatic lipase related protein 2 (gene/pseudogene))
- FTSJ1 (FtsJ RNA 2'-O-methyltransferase 1)
- ARHGEF10 (Rho guanine nucleotide exchange factor 10)
- CHCHD7 (coiled-coil-helix-coiled-coil-helix domain containing 7)
- ARID5B (AT-rich interaction domain 5B)
- EIF4E (eukaryotic translation initiation factor 4E)
- DRD1 (dopamine receptor D1)
